# BRD-K18595892_1-{[2-(4-chlorophenyl)-5-methyl-1,3-oxazol-4-yl]methyl}-N-[2-(dipropylamino)ethyl]piperidine-4-carboxamide_HT29_24.0_h_10.0_um

Organism: Homo sapiens
Source: Harmonizome dataset LINCS L1000 CMAP Signatures of Differentially Expressed Genes for Small Molecules
Set type: small molecule perturbation
Association: gene-small molecule associations by differential expression of gene following small molecule perturbation
Measurement: gene expression by L1000 assay

Increased expression (71):
- SCD (stearoyl-CoA desaturase)
- ERBB3 (erb-b2 receptor tyrosine kinase 3)
- SPINK1 (serine peptidase inhibitor Kazal type 1)
- PSD3 (pleckstrin and Sec7 domain containing 3)
- GPX2 (glutathione peroxidase 2)
- SLC2A10 (solute carrier family 2 member 10)
- SFTPA2 (surfactant protein A2)
- SQLE (squalene epoxidase)
- SEC24D (SEC24 homolog D, COPII component)
- KLF5 (KLF transcription factor 5)
- KDELR3 (KDEL endoplasmic reticulum protein retention receptor 3)
- DNAJB9 (DnaJ heat shock protein family (Hsp40) member B9)
- FOXO4 (forkhead box O4)
- ARMCX2 (armadillo repeat containing X-linked 2)
- ALDOC (aldolase, fructose-bisphosphate C)
- SFTPB (surfactant protein B)
- DDIT4 (DNA damage inducible transcript 4)
- 1060P11.3
- HMGCR (3-hydroxy-3-methylglutaryl-CoA reductase)
- FKBP11 (FKBP prolyl isomerase 11)
- ARMCX6 (armadillo repeat containing X-linked 6)
- AMIGO2 (adhesion molecule with Ig like domain 2)
- RELB (RELB proto-oncogene, NF-kB subunit)
- SLC7A11 (solute carrier family 7 member 11)
- CDKN1A (cyclin dependent kinase inhibitor 1A)
- ASPH (aspartate beta-hydroxylase)
- KLF6 (KLF transcription factor 6)
- LMNA (lamin A/C)
- SEL1L3 (SEL1L family member 3)
- KCNK1 (potassium two pore domain channel subfamily K member 1)
- AKR1C3 (aldo-keto reductase family 1 member C3)
- AGR2 (anterior gradient 2, protein disulphide isomerase family member)
- LDLR (low density lipoprotein receptor)
- SLC44A4 (solute carrier family 44 member 4)
- ARMCX3 (armadillo repeat containing X-linked 3)
- INSIG1 (insulin induced gene 1)
- RAP1GAP (RAP1 GTPase activating protein)
- TOX3 (TOX high mobility group box family member 3)
- TRIM2 (tripartite motif containing 2)
- SLC2A6 (solute carrier family 2 member 6)
- KRT20 (keratin 20)
- HERPUD1 (homocysteine inducible ER protein with ubiquitin like domain 1)
- HMGCS1 (3-hydroxy-3-methylglutaryl-CoA synthase 1)
- IFI27 (interferon alpha inducible protein 27)
- KRT19 (keratin 19)
- RNASE1 (ribonuclease A family member 1, pancreatic)
- WIPI1 (WD repeat domain, phosphoinositide interacting 1)
- TFPI (tissue factor pathway inhibitor)
- TTC3 (tetratricopeptide repeat domain 3)
- AKR1B10 (aldo-keto reductase family 1 member B10)
- FTH1 (ferritin heavy chain 1)
- DCLK1 (doublecortin like kinase 1)
- GLRX (glutaredoxin)
- MAGED1 (MAGE family member D1)
- NUCB2 (nucleobindin 2)
- RAB40B (RAB40B, member RAS oncogene family)
- AKR1C2 (aldo-keto reductase family 1 member C2)
- ASNS (asparagine synthetase (glutamine-hydrolyzing))
- CPA3 (carboxypeptidase A3)
- PHGDH (phosphoglycerate dehydrogenase)
- FADS1 (fatty acid desaturase 1)
- UGDH (UDP-glucose 6-dehydrogenase)
- MAPKAPK5 (MAPK activated protein kinase 5)
- SQSTM1 (sequestosome 1)
- MAGED2 (MAGE family member D2)
- MSMO1 (methylsterol monooxygenase 1)
- SDC4 (syndecan 4)
- PAPSS2 (3'-phosphoadenosine 5'-phosphosulfate synthase 2)
- AKR1C1 (aldo-keto reductase family 1 member C1)
- BTG2 (BTG anti-proliferation factor 2)
- DLK1 (delta like non-canonical Notch ligand 1)

Decreased expression (27):
HLA-DQB1, PPP2R1B, SLC5A6, CDC25A, SPRY2, DPYD, ALDH1A3, EFEMP1, SRSF6, IL13RA2, PAICS, CXCL12, S100A8, CASP1, ANGPT1, YBX3, S100A9, ID4, TIMM13, SRSF1, PER3, PCDH7, IFRD2, CHI3L1, HOXC6,
POSTN, ME2
